Organism: Homo sapiens
Source: Enrichr library HDSigDB Human 2021
Set type: gene signatures collected for Huntington's disease research
Resource: https://www.hdinhd.org/

Genes (419):
FOXN3, LAMB1, KCNMA1, AMMECR1, SLC6A1, ROBO2, ATRNL1, GNAS, APBA1, MYO1E, SIPA1L2, GRIA1, YPEL2, PLXNA2, AFF3, SORCS1, PCP4, IGF2BP3, CACNA2D3, OSBPL10, CALN1, STXBP5L, ARNT2, KANSL1L, CACNA1C,
GHR, MYRIP, SRGAP2, ANK1, SLC4A4, LARGE1, CPEB2, UNC5C, CELF2, SCG2, ZNF697, MTCL1, GRIN1, ERC2, CTNNA3, ATP2B1, ZNF608, SRSF2, GPR83, PRKCE, XKR4, PCDH15, CNTNAP4, SLC24A2, NEBL,
LRRC4, TRPS1, LGI1, FRMD3, LRRC8B, PLCB1, AKAP11, GSDME, PRKCB, ARHGAP5, KIAA1217, OLFM1, EGFR, SPTAN1, KCNQ3, PLXNA4, ABLIM2, ITGA5, SLC24A3, OXCT1, CNTN5, UTRN, DSCAML1, SRGAP3, CTTNBP2,
IQSEC3, KCNMB2, FRMPD4, ARPP21, CDH22, LGR5, LDLRAD3, TENM2, VSTM2A, HS3ST2, GRIN2A, KCTD16, PPP1R16B, CUX2, GAS7, TANGO2, PDE8A, PARM1, QKI, CERK, SPTB, CDH20, RIMS4, GPR176, EEPD1,
SPAG5, MSRA, KCTD8, PITPNA, PTPRN2, COL23A1, ZEB2, EDIL3, CSPG5, CTNNA1, HIVEP2, NOX1, ZBTB16, EML5, TMEM164, PITPNC1, PMEPA1, MAN1C1, ASAP1, CSMD1, FLRT3, DLG2, CAMK1, PXYLP1, TSPAN7,
TSPAN5, PTPRS, ANKRD24, NXPH1, CLMP, TBC1D30, HUNK, KCNIP1, MGLL, FSTL4, DLGAP1, PLD5, MAF, XYLT1, ASIC2, ME3, MKX, ZNF536, TMEM132D, PENK, GAD2, CNTNAP3, SEMA5A, THSD7A, PTPRM,
PANK1, ATP5PO, MICAL2, ALK, CRTAC1, FGF13, PRKCA, CAMTA1, NTRK2, NDRG4, OSBPL3, LIMCH1, PDE8B, CELF4, TM6SF1, C1QTNF4, GRM3, GAD1, SPARCL1, CSGALNACT1, RUNX2, LEKR1, RSRP1, ABTB2, OLFM2,
NRCAM, OPCML, GABBR2, RAB3C, KLHL32, TMEM126A, CAMK1D, SOX6, ADCY8, GRK3, NLK, NAV2, CADPS, SPIRE1, ELAVL2, RBFOX3, CORO2B, NRSN1, MRC2, RGS7BP, VWC2L, MPC1, MYT1L, TLE2, SCN4B,
FAM110B, ELMOD1, FUT8, AMPH, ENOX1, WWOX, PPFIA4, CNTN3, ATP6V0B, NOL4L, SPOCK1, PDE3A, SETBP1, NMNAT2, MEGF11, SERGEF, FRMD5, CAMK2A, TMEM131L, CPEB4, KLHL29, KIFC2, ADAMTS17, HIVEP3, CIT,
GRM1, SPOCK3, FHIT, ZMIZ1, CHD7, CNTNAP5, CLSTN3, GRIP1, MACROD1, PDE9A, ABAT, GALNTL6, SEC14L1, PCSK6, KCNIP4, NEK7, ST8SIA4, MATK, HAPLN1, GALNT17, FUS, RAI2, MATN2, SOBP, RAPGEF5,
SH3RF3, NCALD, VSNL1, DCLK1, LDLRAD4, OXR1, PRICKLE2, SNAP25, MSI2, SOX5, UBASH3B, LRRTM3, TRIO, KCND3, SSBP4, PPM1L, KCNQ5, SOCS2, GREM2, SORBS1, HS6ST3, LRRTM4, TMOD1, CACNA2D2, IGSF11,
KRT222, TRPC6, GABRG3, CSMD2, TCF4, SPHKAP, SSBP2, SRRM2, CLSTN2, PROX1, ABR, GSG1L, KAZN, LAS1L, STARD9, PLA2G3, GALNT14, LYSMD4, CEMIP, PCSK2, KCNN2, SLC12A5, BACH2, AJAP1, DPP6,
EPO, TMEM132C, SRRM4, PACSIN1, LAMA3, CHL1, TMEM108, CNTNAP3B, CACNA1D, PDE4DIP, TIAM1, RNF144B, SRCIN1, FRMPD3, ZMYND8, SYN2, EFNA5, RBMS3, CDH13, METAP1D, LUZP2, KALRN, ATP2B2, MEF2A, NFIB,
EPB41L1, HS3ST4, SGK1, FARP1, ASTN2, SLC1A3, RPH3A, KIT, MTUS2, SLC2A13, LSAMP, GLP2R, ZMAT4, CNTN4, MICAL3, KCNAB1, SH3KBP1, EPHA4, GPC3, TRAFD1, DPF3, DGKD, ADAM23, KCNH1, YY1AP1,
DGKG, PDE10A, TMEM191B, PEG3, TTC14, NEGR1, KCNC1, NOPCHAP1, VWC2, GRIA4, THRB, ST18, DPP10, AUTS2, OSBPL8, CHRM2, AKAP7, PITPNM3, CNTNAP3C, GABRD, PKP4, SYNPR, PPP1CC, THSD4, SGCZ,
CYRIA, ELMO1, TMEM191C, ETV1, SYCP2, METTL23, TMEFF2, PPP1R12B, ATXN1, AFAP1, FNDC1, DENND2A, MOXD1, ADRA1A, IL1RAPL2, TMEM178A, NWD2, PTPRG, IQSEC1, ROBO1, AAK1, PLCL1, RALGAPA2, PAM, ERBB4,
NRXN3, GON4L, NECAB1, JAM2, PKNOX2, TTC39C, DLGAP2, SLC9A9, STMN3, ADCY1, RBFOX1, COL19A1, CNR1, BCL11B, DAB1, KIRREL3, SKP2, CACNA1A, MDGA2

Gene set: Genes Down-Regulated In Pvalb/Th-expressing Interneurons Of R6/2 Vs WT PMID32681824
Study: PMID:32681824
